# IAA-94

Organism: Homo sapiens
Source: Enrichr library LINCS L1000 Chem Pert Consensus Sigs
Set type: genes differentially expressed after treatment with a drug or compound
Resource: https://maayanlab.cloud/sigcom-lincs/#/Download

Up-regulated or higher (248):
ABAT ABCA3 ABCC5 ABHD4 ACAT1 ACVR1B ADAM23 ADGRF5 ADI1 AHNAK AK4 AKR1B10 AKR1C2 ALDH3A1 ALDH6A1 ANKS1A ANOS1 ANXA3 APMAP APOA1 ARHGDIB ASL ATP1B3 ATP6V1D ATP8A1
ATP9A AUTS2 BAZ2B BCHE BDH2 BRCA1 CAMP CARMIL1 CAVIN2 CBX5 CCL4 CCN5 CCNA1 CD93 CDH17 CDH2 CDKN2A CEACAM6 CES1 CFAP298 CFH CHL1 CIAPIN1 CLEC7A CMTM6
COL1A2 COL3A1 COL6A3 CPNE1 CPS1 CREG1 CTSO CX3CR1 CXCL9 CYBRD1 CYP4F3 DDAH1 DDX3Y DHDDS DHFR DLC1 DMD DMTF1 DNAJA3 DNAJC15 DOCK9 DPAGT1 DPP8 DUSP2 DUT
EDEM1 EDN1 EDNRB EGR3 EI24 EIF1AY EIF2S2 ERGIC2 ERGIC3 ERO1A F13A1 F2R FBN1 FHL1 FOSB FSD1 FUCA1 GAD1 GALNT14 GAP43 GBP1 GDE1 GNAS GPD1L GSDME
GSS GUSB GZMA GZMK HACD1 HACD3 HIRA HK2 HOPX HPRT1 ICA1 IFITM1 IFITM3 IGF2BP3 IGLL1 IKZF1 ITPR1 ITPRID2 KCNJ16 KDM5D KIF5B KIT KLHDC4 KRT13 LANCL1
LANCL2 LBP LMCD1 LPAR2 LPAR6 LRBA LRPPRC LYZ MAFB MAN2A1 MAP4K4 MRPL3 MYB MYOF NETO2 NFATC3 NHERF1 NIP7 NKG7 NR1H2 NRN1 NUDT9 OSBPL9 PCCB PCNA
PCYOX1 PDE8B PDZD2 PDZK1 PFAS PFKM PGAM1 PGC PHACTR2 PKP4 PLBD1 PLEKHA5 PPM1H PPP2R1B PPP2R2B PRKDC PRR7 PRSS3 PSRC1 PTK2 PUF60 RAB22A RAB5IF RAD51AP1 RBPMS
RCBTB2 RFC2 RGS13 RGS5 RNF43 RPP40 RPS4Y1 RRAS RRP12 RUFY3 RXYLT1 SAMSN1 SCAND1 SCGB2A1 SCP2 SEC63 SELENOP SERPINE2 SEZ6L2 SHCBP1 SIDT2 SLC19A1 SLC1A4 SLC35E1 SLC39A8
SLC7A6 SMARCC1 SNRNP25 SORL1 SORT1 SOSTDC1 SPARCL1 SPINK5 SPRR1B SPRY2 SRPRA STAG3 STAT1 STC2 STK39 STOM STRAP STT3A SUV39H1 SYNE2 TACC1 TACSTD2 TAX1BP3 TBC1D9 TCERG1
TFPI THBS2 TM4SF1 TMOD1 TMT1A TNFSF10 TNFSF13 TP53I3 TPD52L1 TSC22D2 TSPAN4 TSPAN7 TTN TUFM TYRP1 UGT2B28 VDAC1 WWOX XPNPEP1 YME1L1 YWHAB ZMYND8 ZNF106

Down-regulated or lower (247):
TGFBI, MSX1, GABRP, MYCL, SHB, ABCA5, VAT1, CXCL13, MT1M, RALA, RNF138, CHMP4A, TIMM22, APPBP2, GRN, MAOB, ID2, TKTL1, MKKS, SELE, PLCL2, MT1X, RAB4A, CSK, PCK1,
IFIT1, UGT8, AP5M1, PLOD2, RPP38, IMPA2, TRIB2, IFRD1, CSTF3, NPRL2, NDRG1, TNFRSF10B, LYN, TIMM9, MYBL1, TVP23B, CD37, ZNF395, KCNN4, RRAGD, PBX3, FXYD3, EAPP, CXCL2, MOCOS,
SMAD7, OLFM4, APH1A, ELF4, MBOAT7, UBB, ZFP36L2, ALDH7A1, ZCCHC2, RUNX3, LSR, GPRASP1, ISG15, CD44, IFIH1, CXCL8, SERPINF1, KLK6, GATA2, ABL1, CAST, CCR7, INAVA, EFHD1, CFB,
KLK10, AGO3, TNFAIP2, IRF7, THEMIS2, B4GALT3, TBX3, ANPEP, SERPINA3, CCN3, OPN3, DDIT3, CXCL1, KLF11, ADM, CDKN1A, SPINK1, SERTAD2, NFKBIA, ID3, SORBS2, HMG20B, FBN2, TNC, S100A14,
TES, RPS27L, VAMP4, XPO7, CDKN1B, CLGN, SDC3, NR1D2, SYNM, MUC4, CNPY3, CHN1, SPIB, FAM117A, RAB25, TAGLN2, PCP4, COTL1, ID1, RHOB, TLK2, ITM2C, MT1F, ALDH2, DNAJB9,
FXYD5, TCIRG1, NKX3-1, CRABP1, CXCL3, DENND1B, GSTA4, DNAJB2, MEST, FHOD3, GRB7, SH2B3, OSR2, MAPKAPK5, PRDX2, STK10, CA2, HOXB6, CCNE1, PLIN2, HOXB2, CAV2, LCP1, GCLM, ZBTB18,
SDF2L1, NOTCH1, CAPG, TXNIP, GALNT3, FADS2, CHST1, HES1, TOX3, CA8, MAGEA3, G3BP1, GGPS1, PLPP2, CRABP2, SHC1, KLF10, CALR, GJA1, BIRC2, TIPARP, AIM2, BEX4, IGFBP5, VWA1,
MBP, RRAGC, IPO13, ARHGEF3, SELENOW, AKR1B1, LAMC2, DACT1, FBLN2, RGS2, LSM5, ZBTB10, TFAP2C, IGFBP2, ACTG2, KRT7, JUNB, DEFB1, FABP5, SNCA, GREM1, SPOCK1, MT1E, BPGM, NREP,
KLK11, RYBP, TGFA, G0S2, PPM1D, TRPS1, PLEKHF1, PGGHG, RRS1, PERP, SPP1, GEM, TP53BP2, RAI14, SH3BP4, MDK, KLHL24, TMSB15A, HSPA2, BTG1, MT1G, SCYL3, HERPUD1, SIK1, DUSP10,
ASRGL1, MAGEA6, BTG2, MAPKAPK2, PROM1, CYFIP2, AMIGO2, MANF, APOC1, ARID1A, HIP1R, MAGEA12, CYP1B1, IER5, HERC5, PLAC8, EFNA1, TPM2, PGF, HMOX1, BTG3, COL15A1
